Silenced gene: STYXL1
Species: Homo sapiens
Database: CM4AI KOLF21J CRISPRi Gene Perturbation Atlas, Harmonizome

Up-regulated genes (259):
SAMTOR, GFRA3, FAM186A, TMEM132E, SIDT1, PRDM12, MRPL33, ASCL3, SCP2D1, DRG2, CLPP, BSND, ERFE, MYL11, NOS1, ZNF680, MUC13, LY6L, TMEM60, EPS15L1, UPK3A, CERT1, RAB24, PWWP4, SLC1A6,
ZNF133, C8orf74, FZD9, PEF1, DLX3, LOC124902436, OASL, TNIP3, MSX1, CPA2, TM4SF1, BTLA, STAC3, RSRP1, PHYHIP, TAS2R50, TARBP1, CFAP43, CD200R1, CPLX4, NCAPD3, RGPD4, KASH5, LYST, KCNS1,
SIRPA, NUP42, NYAP1, TMA7B, SPEM1, RHOV, SH2D7, PSMB7, GUCY2D, SLC49A3, SPHKAP, LRRD1, LRRC66, KLHL1, CDC42BPB, MYO7B, ZNF793, GJA9, CFB, FDXACB1, CIITA, IL1R1, PRODH, CSTF2, F2,
TNFSF13B, MYLK2, RCN1, GCOM1, OXER1, LRRTM2, FOXC1, MISP, SERPINF2, CIST1, TRIM17, CLMN, GABRQ, THYN1, SLC22A10, LRRIQ4, MMP28, ENOSF1, PCDHB15, PATE1, CYP27B1, KNG1, P2RY8, SVOP, TNFSF4,
EPHA10, KRT12, RNF145, EBF2, B3GLCT, CD53, PLAAT2, ITIH6, CCDC194, TMEM238L, FRAS1, GREM1, GALNT18, CFAP141, WFIKKN1, TP63, NFIA, TEX36, EFNB2, KLHL41, NEUROD2, CDK6, SPATA9, PADI4, LGI1,
ZNF524, ZNF703, EPHA8, F2RL3, SAXO5, AFAP1L2, CGB2, PODN, ARG1, OR14A2, DEFB134, SPINK8, CFAP58, ZNF888, FAXDC2, PTP4A1, ENTPD3, KLHL34, IL22RA2, RNF113B, PRSS21, NRP2, EDN3, ABHD15, GBA1,
ARHGEF15, SERPINB8, GNMT, P2RY13, ACAN, HMGB3, TMC3, GGTA1, ZNF534, PRSS53, LRRC43, GP1BB, GABRD, LRTM3, BACH2, DLK2, NOS3, IGSF6, SIX3, NPIPB15, GSC2, SGMS2, C1orf185, KCNJ8, FAM178B,
RNASE1, HAPSTR2, PDCD1LG2, ZIC2, IFIT2, SPMAP2L, CCM2, ERAP2, TMTC1, CTSS, FAM229A, LILRB4, SAP30BP, SPNS2, SORCS3, CIBAR2, PLCL1, VTCN1, DNAI7, POU5F2, ATP13A4, PRRT4, ROPN1B, GABRB1, BEND3,
MPHOSPH8, EIF3CL, GPR85, P2RX1, STAC, KISS1, SCARF1, RNF17, CSPG4, HIC1, TPPP3, IPO9, CLCC1, CLEC3A, MEPE, MARCHF10, TRIM55, IER5L, GAPDHS, DDTL, CD164L2, CDC20B, RLN1, MC5R, NUTM2D,
CCDC137, KCNK15, COPZ2, SLC22A4, CDH26, ZNF285, SH2D6, SYT16, WDR20, SPOCK2, HGH1, MAP3K19, STK31, PAG1, CX3CL1, C9, PPHLN1, LPAR5, GALP, RAMP3, ADH1A, ZIC4, TMEM65, SPAG5, SACK1A,
LDHD, RNF39, TMEM225B, ZNF486, SMIM31, PCDHGA11, SUPT4H1, CXCR6, ATP5MGL
